Gene list: LJP007 A375 24H-dasatinib-1.11
Species: Homo sapiens
Database: Enrichr library LINCS L1000 Chem Pert
Set type: genes differentially expressed after treatment with a drug or compound
Resource: https://clue.io/

Up-regulated or higher (124):
- GSTA4 (glutathione S-transferase alpha 4)
- GPM6B (glycoprotein M6B)
- C14orf132 (chromosome 14 open reading frame 132)
- NUPR1 (nuclear protein 1, transcriptional regulator)
- ATM (ATM serine/threonine kinase)
- ROBO1 (roundabout guidance receptor 1)
- ZIC1 (Zic family zinc finger 1)
- NSG1 (neuronal vesicle trafficking associated 1)
- XIST (X inactive specific transcript)
- MACF1 (microtubule actin crosslinking factor 1)
- FBLN1 (fibulin 1)
- BMERB1 (bMERB domain containing 1)
- MAN1A1 (mannosidase alpha class 1A member 1)
- FGG (fibrinogen gamma chain)
- PEG3 (paternally expressed 3)
- SLC24A3 (solute carrier family 24 member 3)
- TF (transferrin)
- PRKCH (protein kinase C eta)
- CADM1 (cell adhesion molecule 1)
- H2BC21 (H2B clustered histone 21)
- CAMK2N1 (calcium/calmodulin dependent protein kinase II inhibitor 1)
- AKR1B10 (aldo-keto reductase family 1 member B10)
- TSPAN7 (tetraspanin 7)
- PTN (pleiotrophin)
- MINDY1 (MINDY lysine 48 deubiquitinase 1)
- SPON2 (spondin 2)
- SGCD (sarcoglycan delta)
- DEPTOR (DEP domain containing MTOR interacting protein)
- A2M (alpha-2-macroglobulin)
- FCGBP (Fc gamma binding protein)
- CKB (creatine kinase B)
- COL21A1 (collagen type XXI alpha 1 chain)
- FGA (fibrinogen alpha chain)
- FAM107A (family with sequence similarity 107 member A)
- PBXIP1 (PBX homeobox interacting protein 1)
- YPEL5 (yippee like 5)
- SHC1 (SHC adaptor protein 1)
- GREB1 (growth regulating estrogen receptor binding 1)
- GLUL (glutamate-ammonia ligase)
- MAN2A1 (mannosidase alpha class 2A member 1)
- OLFML3 (olfactomedin like 3)
- CD55 (CD55 molecule (Cromer blood group))
- MOCOS (molybdenum cofactor sulfurase)
- SULT1A1 (sulfotransferase family 1A member 1)
- KRT19 (keratin 19)
- RHOV (ras homolog family member V)
- SRGAP3 (SLIT-ROBO Rho GTPase activating protein 3)
- RPS4Y1 (ribosomal protein S4 Y-linked 1)
- GPRASP1 (G protein-coupled receptor associated sorting protein 1)
- SLC23A2 (solute carrier family 23 member 2)
- FEZ1 (fasciculation and elongation protein zeta 1)
- CLCA1 (chloride channel accessory 1)
- GATAD1 (GATA zinc finger domain containing 1)
- PIK3R1 (phosphoinositide-3-kinase regulatory subunit 1)
- GPX2 (glutathione peroxidase 2)
- SFTPA2 (surfactant protein A2)
- BTG2 (BTG anti-proliferation factor 2)
- PTPRG (protein tyrosine phosphatase receptor type G)
- ASS1 (argininosuccinate synthase 1)
- CLIP3 (CAP-Gly domain containing linker protein 3)
- NCAM1 (neural cell adhesion molecule 1)
- SLC26A2 (solute carrier family 26 member 2)
- SULT1A2 (sulfotransferase family 1A member 2)
- NR4A3 (nuclear receptor subfamily 4 group A member 3)
- SERPINA1 (serpin family A member 1)
- GBP2 (guanylate binding protein 2)
- SCNN1A (sodium channel epithelial 1 subunit alpha)
- KIZ (kizuna centrosomal protein)
- ZNF264 (zinc finger protein 264)
- SVIL (supervillin)
- GALNT12 (polypeptide N-acetylgalactosaminyltransferase 12)
- PTCH1 (patched 1)
- MMP11 (matrix metallopeptidase 11)
- IDH1 (isocitrate dehydrogenase (NADP(+)) 1)
- MYH10 (myosin heavy chain 10)
- APOB (apolipoprotein B)
- LGALS3BP (galectin 3 binding protein)
- SLC35A3 (solute carrier family 35 member A3)
- COLEC12 (collectin subfamily member 12)
- CLCA4 (chloride channel accessory 4)
- SEMA3B (semaphorin 3B)
- NRCAM (neuronal cell adhesion molecule)
- COL4A5 (collagen type IV alpha 5 chain)
- BMP4 (bone morphogenetic protein 4)
- GAS1 (growth arrest specific 1)
- SERINC5 (serine incorporator 5)
- MXRA5 (matrix remodeling associated 5)
- BEX4 (brain expressed X-linked 4)
- SERPINA3 (serpin family A member 3)
- KRT20 (keratin 20)
- CFLAR (CASP8 and FADD like apoptosis regulator)
- IGFBP5 (insulin like growth factor binding protein 5)
- SELENOP (selenoprotein P)
- SLC2A10 (solute carrier family 2 member 10)
- CDC50B (cell division cycle 50 P4-ATPase accessory subunit B)
- MEIS1 (Meis homeobox 1)
- LMOD1 (leiomodin 1)
- ALDH6A1 (aldehyde dehydrogenase 6 family member A1)
- DPYSL3 (dihydropyrimidinase like 3)
- CHAC1 (ChaC glutathione specific gamma-glutamylcyclotransferase 1)
- DUOX2 (dual oxidase 2)
- PID1 (phosphotyrosine interaction domain containing 1)
- E2F2 (E2F transcription factor 2)
- WIPI1 (WD repeat domain, phosphoinositide interacting 1)
- DST (dystonin)
- RRP12 (ribosomal RNA processing 12 homolog)
- IFITM1 (interferon induced transmembrane protein 1)
- SELENBP1 (selenium binding protein 1)
- FAXDC2 (fatty acid hydroxylase domain containing 2)
- CPD (carboxypeptidase D)
- SCGB1A1 (secretoglobin family 1A member 1)
- SFTPB (surfactant protein B)
- RHOBTB3 (Rho related BTB domain containing 3)
- ETS2 (ETS proto-oncogene 2, transcription factor)
- MVP (major vault protein)
- RASGRP1 (RAS guanyl releasing protein 1)
- MPZL2 (myelin protein zero like 2)
- NR4A2 (nuclear receptor subfamily 4 group A member 2)
- SFTPC (surfactant protein C)
- LTBP1 (latent transforming growth factor beta binding protein 1)
- BEX1 (brain expressed X-linked 1)
- SERPINB4 (serpin family B member 4)
- WFDC1 (WAP four-disulfide core domain 1)
- GUSBP3 (GUSB pseudogene 3)

Down-regulated or lower (87):
ACSL1, ACTN1, AK4, ANXA3, AZGP1, BIRC5, CBFB, CCDC86, CCNA2, CCNB2, CD164, CD24, CD36, CDC20, CDC25A, CDK1, CEP55, CKS1B, CKS2, CXCL12, CXCL13, CXCL14, CYP1B1, DCK, DDX39A,
DNAJB6, ENO1, ENPP2, EZH2, FHL1, FOSL1, FSCN1, FSTL1, GEM, GINS2, HOXC6, HPRT1, HSD17B11, HSPD1, HSPH1, KIF20A, KLK5, KPNA2, KRT6B, KRT7, LAPTM4B, LPL, LTF, MCUR1, MLF1,
MMP9, MYBPC1, NFIB, NOL3, NQO1, PAICS, PARP2, PCLAF, PDE2A, PLBD1, PLK1, PMM2, PNP, POLE2, PRG2, RAD23B, RCC1, SCGB2A2, SHB, SLC16A3, SLC35F2, SLC3A1, SLC5A6, SOX9, SPINT2,
STMN1, SYNCRIP, TACSTD2, TCTN1, TFPI2, TNFRSF12A, TYMS, UBE2C, UBE2S, UGCG, VBP1, YKT6
